Organism: Homo sapiens
Source: Harmonizome dataset Tahoe Therapeutics Tahoe 100M Perturbation Atlas
Set type: drug perturbation
Association: gene-drug perturbation associations by differential expression of gene following drug perturbation
Measurement: gene expression by RNA-seq

Increased expression (100):
- SCD (stearoyl-CoA desaturase)
- GAPDH (glyceraldehyde-3-phosphate dehydrogenase)
- PDE4D (phosphodiesterase 4D)
- CITED2 (Cbp/p300 interacting transactivator with ED-rich tail 2)
- TXNRD1 (thioredoxin reductase 1)
- EZR (ezrin)
- ADAM10 (ADAM metallopeptidase domain 10)
- PABPC1 (poly(A) binding protein cytoplasmic 1)
- SERPINB1 (serpin family B member 1)
- PYGB (glycogen phosphorylase B)
- RPS6 (ribosomal protein S6)
- FLNB (filamin B)
- SLC38A2 (solute carrier family 38 member 2)
- ZBTB20 (zinc finger and BTB domain containing 20)
- DUSP4 (dual specificity phosphatase 4)
- EFNA5 (ephrin A5)
- SQSTM1 (sequestosome 1)
- SRRM2 (serine/arginine repetitive matrix 2)
- TJP1 (tight junction protein 1)
- RPL3 (ribosomal protein L3)
- TMSB4X (thymosin beta 4 X-linked)
- ARL4C (ARF like GTPase 4C)
- MINDY2 (MINDY lysine 48 deubiquitinase 2)
- RPS8 (ribosomal protein S8)
- RPS19 (ribosomal protein S19)
- PTMA (prothymosin alpha)
- NBAS (NBAS subunit of NRZ tethering complex)
- RPS3 (ribosomal protein S3)
- BNIP3 (BCL2 interacting protein 3)
- RPL35A (ribosomal protein L35a)
- EIF1 (eukaryotic translation initiation factor 1)
- JMJD1C (jumonji domain containing 1C)
- CCND1 (cyclin D1)
- ANK2 (ankyrin 2)
- PRPF38B (pre-mRNA processing factor 38B)
- LDHA (lactate dehydrogenase A)
- PFN1 (profilin 1)
- EEF2 (eukaryotic translation elongation factor 2)
- SOX6 (SRY-box transcription factor 6)
- TMEM65 (transmembrane protein 65)
- SPRY1 (sprouty RTK signaling antagonist 1)
- SBF2 (SET binding factor 2)
- AKAP9 (A-kinase anchoring protein 9)
- PPP3CA (protein phosphatase 3 catalytic subunit alpha)
- BNIP3L (BCL2 interacting protein 3 like)
- ANKRD12 (ankyrin repeat domain 12)
- RB1CC1 (RB1 inducible coiled-coil 1)
- PLK2 (polo like kinase 2)
- RPS14 (ribosomal protein S14)
- RPL7 (ribosomal protein L7)
- RAB27B (RAB27B, member RAS oncogene family)
- GBE1 (1,4-alpha-glucan branching enzyme 1)
- CD55 (CD55 molecule (Cromer blood group))
- EIF2S2 (eukaryotic translation initiation factor 2 subunit beta)
- PRDX2 (peroxiredoxin 2)
- ROCK1 (Rho associated coiled-coil containing protein kinase 1)
- IBTK (inhibitor of Bruton tyrosine kinase)
- RPL11 (ribosomal protein L11)
- RPL12 (ribosomal protein L12)
- DSCAM (DS cell adhesion molecule)
- ZNF608 (zinc finger protein 608)
- CDC42BPA (CDC42 binding protein kinase alpha)
- DSTN (destrin, actin depolymerizing factor)
- RPL32 (ribosomal protein L32)
- RPS2 (ribosomal protein S2)
- RPL9 (ribosomal protein L9)
- ZCCHC7 (zinc finger CCHC-type containing 7)
- SMYD3 (SET and MYND domain containing 3)
- BCAS3 (BCAS3 microtubule associated cell migration factor)
- PHLDA1 (pleckstrin homology like domain family A member 1)
- HSPA9 (heat shock protein family A (Hsp70) member 9)
- SREBF2 (sterol regulatory element binding transcription factor 2)
- NBEAL1 (neurobeachin like 1)
- RPS12 (ribosomal protein S12)
- TBC1D5 (TBC1 domain family member 5)
- PCBP2 (poly(rC) binding protein 2)
- NCEH1 (neutral cholesterol ester hydrolase 1)
- ENO2 (enolase 2)
- PKM (pyruvate kinase M1/2)
- RPL13A (ribosomal protein L13a)
- ALDOC (aldolase, fructose-bisphosphate C)
- CLIP1 (CAP-Gly domain containing linker protein 1)
- CYP51A1 (cytochrome P450 family 51 subfamily A member 1)
- CSF1 (colony stimulating factor 1)
- HMGA1 (high mobility group AT-hook 1)
- RPL34 (ribosomal protein L34)
- HDAC9 (histone deacetylase 9)
- ATP9B (ATPase phospholipid transporting 9B)
- TRIM24 (tripartite motif containing 24)
- VPS13A (vacuolar protein sorting 13 homolog A)
- RPL7A (ribosomal protein L7a)
- SOS1 (SOS Ras/Rac guanine nucleotide exchange factor 1)
- SHC1 (SHC adaptor protein 1)
- PRRC2C (proline rich coiled-coil 2C)
- RPS13 (ribosomal protein S13)
- ESF1 (ESF1 nucleolar pre-rRNA processing protein)
- POTEF (POTE ankyrin domain family member F)
- CCDC68 (coiled-coil domain containing 68)
- NBEA (neurobeachin)
- RPL21 (ribosomal protein L21)

Decreased expression (100):
- HSPA5 (heat shock protein family A (Hsp70) member 5)
- HSP90B1 (heat shock protein 90 beta family member 1)
- SSBP2 (single stranded DNA binding protein 2)
- CPED1 (cadherin like and PC-esterase domain containing 1)
- B3GALT1 (beta-1,3-galactosyltransferase 1)
- PDE4B (phosphodiesterase 4B)
- FOXP1 (forkhead box P1)
- NAMPT (nicotinamide phosphoribosyltransferase)
- NFAT5 (nuclear factor of activated T cells 5)
- BMP10 (bone morphogenetic protein 10)
- ERO1A (endoplasmic reticulum oxidoreductase 1 alpha)
- CALR (calreticulin)
- NAV2 (neuron navigator 2)
- FNDC3B (fibronectin type III domain containing 3B)
- QKI (QKI, KH domain containing RNA binding)
- WAC (WW domain containing adaptor with coiled-coil)
- P4HB (prolyl 4-hydroxylase subunit beta)
- KDM3A (lysine demethylase 3A)
- SLC1A3 (solute carrier family 1 member 3)
- MSI2 (musashi RNA binding protein 2)
- EPS8 (EGFR pathway substrate 8, signaling adaptor)
- RBMS3 (RNA binding motif single stranded interacting protein 3)
- PUM1 (pumilio RNA binding family member 1)
- TFG (trafficking from ER to golgi regulator)
- PDIA3 (protein disulfide isomerase family A member 3)
- ZNF292 (zinc finger protein 292)
- ZFAND3 (zinc finger AN1-type containing 3)
- RFC3 (replication factor C subunit 3)
- CANX (calnexin)
- MKLN1 (muskelin 1)
- HNRNPU (heterogeneous nuclear ribonucleoprotein U)
- MATR3 (matrin 3)
- ZEB1 (zinc finger E-box binding homeobox 1)
- HNRNPA2B1 (heterogeneous nuclear ribonucleoprotein A2/B1)
- CDC73 (cell division cycle 73)
- FBXO11 (F-box protein 11)
- EVI5 (ecotropic viral integration site 5)
- ANKRD11 (ankyrin repeat domain 11)
- AEBP2 (AE binding protein 2)
- HELZ (helicase with zinc finger)
- DNAJC3 (DnaJ heat shock protein family (Hsp40) member C3)
- PDIA6 (protein disulfide isomerase family A member 6)
- PPP6R3 (protein phosphatase 6 regulatory subunit 3)
- NRF1 (nuclear respiratory factor 1)
- MKI67 (marker of proliferation Ki-67)
- ANKRD17 (ankyrin repeat domain 17)
- GSE1 (Gse1 coiled-coil protein)
- PDE7B (phosphodiesterase 7B)
- DOCK1 (dedicator of cytokinesis 1)
- ANKRD10 (ankyrin repeat domain 10)
- EXOC4 (exocyst complex component 4)
- RBFOX2 (RNA binding fox-1 homolog 2)
- UBR5 (ubiquitin protein ligase E3 component n-recognin 5)
- RALY (RALY heterogeneous nuclear ribonucleoprotein)
- MLLT10 (MLLT10 histone lysine methyltransferase DOT1L cofactor)
- PKP4 (plakophilin 4)
- NUP58 (nucleoporin 58)
- NOP58 (NOP58 ribonucleoprotein)
- CAMKMT (calmodulin-lysine N-methyltransferase)
- MARCHF6 (membrane associated ring-CH-type finger 6)
- NFIA (nuclear factor I A)
- RBPJ (recombination signal binding protein for immunoglobulin kappa J region)
- NPAS2 (neuronal PAS domain protein 2)
- RBM39 (RNA binding motif protein 39)
- GNAS (GNAS complex locus)
- SMCHD1 (structural maintenance of chromosomes flexible hinge domain containing 1)
- DIAPH3 (diaphanous related formin 3)
- PTK2 (protein tyrosine kinase 2)
- HYOU1 (hypoxia up-regulated 1)
- TXNL1 (thioredoxin like 1)
- ATAD2 (ATPase family AAA domain containing 2)
- PLEKHB2 (pleckstrin homology domain containing B2)
- GLS2 (glutaminase 2)
- GLI3 (GLI family zinc finger 3)
- FUS (FUS DNA/RNA binding protein)
- LRPPRC (leucine rich pentatricopeptide repeat containing)
- WSB1 (WD repeat and SOCS box containing 1)
- SP100 (SP100 nuclear body protein)
- TARS1 (threonyl-tRNA synthetase 1)
- VIM (vimentin)
- PSPC1 (paraspeckle component 1)
- SLC5A3 (solute carrier family 5 member 3)
- STAT1 (signal transducer and activator of transcription 1)
- TPX2 (TPX2 microtubule nucleation factor)
- FAM13B (family with sequence similarity 13 member B)
- TRA2A (transformer 2 alpha homolog)
- RBM8A (RNA binding motif protein 8A)
- AHNAK (AHNAK nucleoprotein)
- CSE1L (chromosome segregation 1 like)
- ARID1B (AT-rich interaction domain 1B)
- ASPM (assembly factor for spindle microtubules)
- SMC4 (structural maintenance of chromosomes 4)
- KMT2E (lysine methyltransferase 2E (inactive))
- YME1L1 (YME1 like 1 ATPase)
- BZW1 (basic leucine zipper and W2 domains 1)
- ASCC3 (activating signal cointegrator 1 complex subunit 3)
- RYBP (RING1 and YY1 binding protein)
- PRRC1 (proline rich coiled-coil 1)
- FAM168A (family with sequence similarity 168 member A)
- SYNE2 (spectrin repeat containing nuclear envelope protein 2)

Gene list: Entrectinib_SNU-1
Entrectinib perturbation in SNU-1 cell line (Tahoe Therapeutics)
